Organism: Homo sapiens
Source: Harmonizome dataset CM4AI KOLF21J CRISPRi Gene Perturbation Atlas
Set type: gene perturbation
Association: gene-gene perturbation associations by differential expression of gene A following perturbation of gene B
Measurement: gene expression by RNA-seq

Increased expression (190):
TLR1, CD6, SOX7, SOX1, NAPSA, ZNF503, TBX15, RRAD, SGPP2, SRL, FPR1, OR11A1, NPIPB9, C5orf52, RHOXF2, NKX2-5, SCRG1, ACTL10, PTTG2, LRRC52, PTH2, PAX5, SLC10A2, LOC102724877, LEP,
GRM6, PRG2, OR6B1, IRX4, PADI1, HIC1, RNF133, TAS2R1, CYP4F12, PCDH8, IGF2BP3, PHYHIPL, SPINK13, TMPRSS7, LGALS2, TGM6, BHLHA9, LY6S-AS1, GUCY1A1, TMEM271, PMIS2, H3-5, PTH1R, AVPR1B, CCER1,
ADGRG3, CIROP, RNF227, ADAMTSL4-AS2, H4C15, SMIM45, SPAAR, GREP1, TMEM238L, POU2AF2, CATSPERZ, STMN4, FRG2C, LMNTD1, FGFBP2, OPN5, RBM44, C7orf57, CLDN22, SLC12A3, C1QTNF1, C1QL3, LRRC71, LRRC72, SMPX,
RDH8, BDKRB1, FOXC1, LY6K, MS4A3, CCDC42, GPR85, LMF1, ADAM7, GRIN3B, THBD, SST, ILDR2, SPATA9, BSPH1, ITGB7, SLC17A8, MS4A8, TMEM139, HOXD3, SULT2A1, NPHS2, CPA3, PSKH2, SERPINB8,
ODF4, ENTPD8, TH, PRSS33, OTOP1, CASQ2, LMX1A, PPP1R27, C22orf31, ZNF835, GJC2, LRRC24, CFH, ADCY4, MEIS1, CD244, NOBOX, PSG4, MOS, QRFP, CLEC1A, ROS1, SERPINB7, TRHR, KAZALD1,
BTNL2, ADGRA1, SPINK14, EBLN1, CMTM1, HTR4, ZNF365, KCNC2, KRT15, GBA3, GLYATL3, CABP7, KRT3, CTAGE4, CYBB, CPSF4L, DMRTC1, CYS1, LCN1, CDHR5, ANKRD2, OR56B1, CYSLTR1, TBC1D21, LPAR5,
MSC, GOLGA6C, GDPD2, SLC5A12, LAP3, GDPGP1, MTX2, TEFM, GSTZ1, CTXN1, GFRA1, TMEM150A, RDH12, ERVV-2, PLCXD2, EMG1, UPB1, FAM221B, PCDHA3, SFXN4, FAM194C, NEU4, TFAM, GSE1, GOLPH3,
DTYMK, CHRNA5, SLC6A6, HLA-C, CCDC107, L1TD1, MGAT3, NBPF11, LPCAT1, ATF5, VASH1, STK10, BRK1, ZNF92, JAK1

Decreased expression (113):
LCN10, PTCRA, CIDEB, CARD6, PRSS53, PCDHGB7, GDF15, SCIMP, FAM186A, SYNE3, C6orf163, BTNL8, CATSPER4, ADAM21, GGN, MFAP5, DLX4, GABRA1, ERN2, PCDHB8, IZUMO4, GAD1, TDRD6, RASGRF1, PSD2,
C5orf47, MTMR11, PCP2, TIMD4, DIPK1C, SMU1, OPTC, SMIM31, SLC17A6, ZNF599, ZNF831, LINC02560, GALNTL6, KISS1, PCDHGA8, CXCR4, PNMA8B, GBP4, SIM1, IDI2, NCR1, RFC5, GPR153, SLC49A3, PET100,
NFKBIL1, CALHM6, REEP3, KATNBL1, RAMP2, ATG16L2, CD4, EPHA1, PRPF6, KLHDC8B, CRISPLD1, REPS2, MNS1, FHOD3, BLTP3B, ABAT, MID1, CDH24, CCDC28B, CBX7, C2orf80, ANO3, C16orf86, GCNT2, CBX4,
DPM1, GRIK2, NUDCD3, SLC35E2B, DNAJC17, USP44, PROK2, CNRIP1, CA4, EIF2AK1, LMBRD1, STEAP1B, RCBTB2, TBC1D1, RAB40B, EFNB3, DHRS4L2, SLC9A8, FAN1, NUDT15, RUNX3, SPDYE17, NT5E, ATP6V1A, GFPT2,
TMF1, SOCS4, NOL3, SLC31A2, LIPT2-AS1, ARID3B, HELB, LIAS, MAP2K5, SLC1A4, SIK1, ARRDC4, CEP97

Gene list: ASCL5
achaete-scute family bHLH transcription factor 5 (NCBI Entrez Gene Database, 647219)
